Organism: Homo sapiens
Source: Enrichr library RummaGEO DrugPerturbations 2025
Set type: genes differentially expressed after treatment with a drug or compound
Resource: https://rummageo.com/

Up-regulated or higher (636):
AADAC, ABCA13, ABCA6, ABCA8, ABHD2, ABL2, ABLIM3, ACCS, ACKR4, ACLY, ACO1, ACP3, ACP5, ACSF2, ACVRL1, ACYP1, ADAM12, ADAMTS4, ADAMTS9, ADAT1, ADGRL2, ADIPOR2, ADIRF, ADORA1, ADPGK,
AGXT, AHNAK2, AK4, AKR1B1, AKR1C3, ALAS1, ALDH1A1, ALDH3A1, ALDOC, ANKRD29, ANKRD65, ANO4, ANXA1, ANXA2, ANXA2R, ANXA7, AOX1, AP1S1, AP2S1, APBB1IP, APLP2, APOD, APOL4, AQP11, AQP9,
ARAP2, AREL1, ARHGAP29, ARHGEF26, ARHGEF28, ARL4C, ARSG, ASPHD2, ATOSB, ATP1A4, ATP5MC1, ATP5MC3, ATP6V0A1, ATP6V1A, ATP6V1G2, AVL9, B4GALT1, BDKRB1, BDKRB2, BHLHE40, BMP2, BORA, BST2, BTG2, C14orf132,
C1GALT1, C1QL3, C3, C8orf58, CA12, CA13, CABLES1, CACNA2D3, CARD6, CASK, CASP5, CCDC144A, CCDC15, CCDC152, CCDC163, CCL11, CCL13, CCL2, CCL7, CCL8, CCND1, CCND2, CCR1, CD177, CD36,
CD59, CD63, CD68, CD74, CDC50B, CDCP1, CDH18, CDK15, CDK2AP1, CDKN2A, CDKN2B, CDPF1, CDYL2, CERS1, CFAP68, CFB, CFI, CHI3L1, CHST11, CHST15, CLCN4, CLEC14A, CLIC6, CLMP, CNGA3,
CNIH3, CNTN3, CNTN5, COL10A1, COL4A3, COL4A4, COPG2, CPE, CPNE8, CPXM2, CRABP2, CRACD, CRACR2A, CRLF1, CRYBB2, CSF3, CSTB, CTSA, CTSK, CTSL, CTSS, CXCL1, CXCL3, CXCL5, CXCL6,
CXCL8, CYB561A3, CYB5R1, CYP51A1, CYYR1, DAD1, DAPK1, DBI, DCAF5, DCBLD2, DDX3Y, DGAT2, DHCR24, DHCR7, DIO2, DKK1, DKK3, DMKN, DNAJC15, DNMBP, DOCK10, DOCK5, DOCK8, DPP4, DPPA4,
DRAM1, DRD2, DSE, DSPP, DTNA, DUSP10, DUSP6, ECM1, EDA, EIF1AY, EIF3C, EIF5AL1, ELOVL6, EMP3, ENDOD1, ENPP2, EPHB6, ERG28, ERV3-1, ESR1, ETV1, EVI2A, EXTL1, EYA1, F11R,
F2RL1, F3, FABP3, FADS2, FAM110B, FAM174B, FAM20A, FBLN2, FDFT1, FDPS, FGD5, FGF13, FKBP1A, FLRT2, FMNL1, FMO3, FOSL1, FRMD3, FTH1, FTL, FUT8, FZD4, GABRA2, GALNT18, GALNT5,
GALNT6, GAS7, GATA2, GBA1, GBE1, GCH1, GCNT1, GGCX, GGH, GLDN, GLMN, GLRX, GOLGA8A, GPAT2, GPAT4, GPM6B, GPNMB, GPR157, GPR4, GPRC5B, GPX7, GRAMD1B, GREM2, GRID2, GSR,
GSTM1, GSTT2B, GTSF1, GYPE, H2AC6, H2BC21, HAS2, HBEGF, HEPH, HERC5, HEXA, HID1, HIF3A, HIGD1A, HLA-B, HLA-DPA1, HM13, HMGCR, HMGCS1, HMOX1, HNRNPC, HOXA10, HOXA5, HOXA6, HOXA7,
HOXA9, HSD11B1, HSD17B2, HTR2B, HTR7, HYAL3, ICAM1, ICOSLG, IDI1, IFI27L1, IGF2, IGFN1, IGSF11, IL13RA2, IL27RA, IL33, IL7R, INAFM2, INSIG1, INSYN2A, IRAK2, IRX3, IRX5, ISLR, ITGA2,
ITGB5, ITPR3, KAZALD1, KCNC4, KCND2, KDM5D, KIAA0513, KIAA1217, KIF26A, KLHDC8B, KNDC1, KNSTRN, LAMA1, LAMA2, LAMC1, LAMC2, LDLR, LMBR1, LPIN1, LPXN, LRFN5, LRP8, LRRN4CL, LSAMP, LTBP1,
LYNX1, MALL, MAOA, MAP1B, MAP1LC3B2, MARCHF3, MBOAT7, MCOLN2, MCOLN3, MECOM, MEDAG, MEST, MFSD1, MFSD12, MGMT, MGST1, MGST3, MICA, MILR1, MINAR2, MKRN3, MLLT11, MMAB, MMP1, MMP12,
MMP14, MMP3, MRI1, MRPL21, MSMO1, MUSK, MXRA5, MYH13, MYO1D, MYOM2, NAAA, NAMPT, NANOGP8, NAV3, NCAPG, NCEH1, NCOA7, NCR3LG1, NDN, NDUFS5, NECTIN4, NEO1, NFASC, NFE2, NFKBIA,
NFKBIZ, NKX3-1, NKX3-2, NLGN4X, NLGN4Y, NLRP2, NME1, NME1-NME2, NME7, NMNAT2, NMT2, NOMO1, NOVA1, NPC1, NPC2, NPIPA8, NPIPB15, NPTXR, NRP1, NRP2, NSDHL, NSG1, NT5E, NTNG2, NTSR1,
NUDT6, NYNRIN, OAF, OBSCN, OR1Q1, ORAI3, PAMR1, PAPPA, PAPSS2, PAQR5, PARP15, PCDH10, PCDHB2, PCDHGA10, PCDHGA11, PCDHGA2, PCDHGA4, PCDHGA9, PCDHGB6, PCDHGC5, PCOLCE2, PCSK2, PCYOX1L, PDE3B, PDE9A,
PDGFC, PDPK1, PDPN, PDPR, PENK, PGF, PGK1, PGRMC1, PHACTR1, PHLDB2, PIKFYVE, PKM, PLAUR, PLEKHB2, PLEKHG1, PLOD2, PNMA8A, POLR2J3, POMZP3, PON2, PPFIA4, PPIF, PPP2R1B, PRDX1, PREX1,
PRXL2A, PSMB5, PSMB7, PTDSS1, PTGER3, PTPRD, PTPRE, PTRH2, QPRT, RBP1, RCAN1, RDH11, RETREG1, RGCC, RGMB, RGS16, RGS4, RND3, RNF148, RNF24, RPL12, RPL39L, RPS26, RPS4Y1, RRP7A,
RTP4, RUNX3, S100A11, S100A4, S100B, SAMD3, SCAF1, SCD, SCFD2, SCML1, SCN2A, SDK1, SEC23B, SEC31B, SEL1L3, SEMA3A, SERINC2, SERINC5, SERPINB2, SERPINE2, SERPINF1, SESN3, SFRP1, SFXN1, SGIP1,
SH2D2A, SH3BP4, SH3BP5, SH3PXD2B, SHC4, SHMT1, SKAP2, SLC11A2, SLC14A1, SLC16A6, SLC20A1, SLC25A37, SLC29A1, SLC2A14, SLC31A1, SLC31A2, SLC35F2, SLC39A11, SLC39A8, SLC40A1, SLC60A2, SLC6A17, SLC7A8, SLITRK4, SLITRK5,
SLPI, SOAT2, SOD2, SORBS2, SOX9, SPINT2, SQLE, SQOR, SRP54, SRPK3, SRPX, SRPX2, SRXN1, ST6GALNAC2, ST8SIA4, STAB2, STARD8, STXBP6, SURF1, SVIL, TACR3, TBC1D16, TBX18, TCN2, TDO2,
TECTB, TENM3, TENT5A, TFB1M, TFCP2L1, TGM2, THADA, THBS1, THBS2, TIMP3, TLCD5, TLR4, TMED4, TMEM132B, TMEM138, TMEM150C, TMEM158, TMEM200A, TMEM233, TMEM51, TMEM97, TMEM9B, TMSB4X, TMT1A, TNFAIP2,
TNFAIP3, TNFAIP6, TNFRSF10A, TNFRSF10B, TNFRSF10D, TNFRSF21, TNFSF10, TNIK, TOB1, TOP6BL, TP53TG3F, TPBG, TPRG1L, TRAPPC4, TRIT1, TRPA1, TRPC5, TRPV6, TSFM, TSHZ2, TSLIG3A, TSPAN11, TSPAN13, TVP23C-CDRT4, TWIST2,
TYMS, UBFD1, UCHL1, UCP2, UPK3BL1, USP9Y, UTY, UXS1, VAMP8, VANGL2, VCAN, VEGFD, VKORC1, VOPP1, VPS53, WIPI1, WNT16, WSCD1, WTAP, XPNPEP3, XYLT1, ZC3H12A, ZDHHC14, ZFAND2A, ZFY,
ZHX1-C8orf76, ZIC1, ZIC4, ZKSCAN2, ZNF208, ZNF229, ZNF391, ZNF425, ZNF516, ZNF528, ZP3

Down-regulated or lower (590):
GSTM3, TTC39B, EIF3F, FRZB, WLS, NRM, PNPLA4, LRRC15, ALPK2, HAPLN1, ERCC6L2, AXIN2, ADH1A, TSC22D1, SGCG, LIMS2, OLFM2, TDRD1, PRSS12, CHRDL2, CEP135, TRAPPC2, GTF2H2, TBXAS1, TMOD1,
GCFC2, SERAC1, SIGIRR, RAD9A, THUMPD1, KAZN, CXADR, ADA2, ESPNL, TIPARP, NEURL1B, SDC2, SLC24A3, PHKB, RPL9, CHRAC1, ZNF843, ARHGAP26, NTF3, PAQR8, MYO1B, MDGA1, SYNM, HIPK2, EPB41L1,
TSKS, CDC42EP3, BTC, SORT1, STK32B, ZFX, ELOVL2, C4B_2, PRELP, OR6C75, SPOCK1, COL4A5, ADAMTS15, ADGRL4, AQP3, GALP, MFSD6, SERPINA3, SMIM29, GSTM5, MAN1C1, SPRY1, MEF2A, WNT2, CD9,
CYTH3, PTCH1, NID1, DDX51, TMEM273, KIF20B, APOE, AOPEP, KLF15, CADPS, PPIC, PAPPA2, PRPH2, PSD2, LRRC1, A2M, LUZP2, RBMS2, SECTM1, DRD1, F2R, TES, SAMD13, FNDC1, DRC8,
ANKRD10, SNED1, SLIT2, AK5, PARP9, MAMLD1, DMGDH, LOC107987479, TSPAN2, TMEM176B, BHMT2, ABI3BP, KCNB1, SYNPO2, CASP12, ADGRL3, ZNF395, TMEM185B, LRRN1, NCAM2, DOCK9, MYH11, VSNL1, IGFBP7, DENND5A,
SORL1, CLDN1, SGK1, ANGPTL1, NUDT11, MEGF6, ITGB3BP, SNAP25, SLC25A27, DOK6, TRIB2, P2RX7, RASSF2, S1PR3, TBX4, NCKAP5, CLU, PCDHB14, ACKR3, KCNE4, FRMD4A, GSTM2, KCTD12, FOXG1, CYP4V2,
CASC3, LRMDA, PRICKLE1, DCN, DDX11, SPESP1, RPL15, DIS3L, NBPF8, CROT, PIEZO2, ALS2CL, IGF2BP1, TGFB2, SPECC1, MFAP4, NAP1L3, KCNMA1, UBASH3B, CTTNBP2, TC2N, HSPB7, HUNK, TUB, CHL1,
SGCD, RAPGEF3, FOXJ2, GPR141, ADARB1, ALPL, CHRM2, MGP, SYCE1, STOX2, MEOX2, SLITRK3, NEDD9, PDZD8, ZNF853, TEX29, PXMP2, CSPP1, MTCL1, SHISAL1, WDFY1, FLII, CGREF1, ADCY9, ZNF652,
TOX2, GABRB3, PLN, RAB38, TCP11L2, PDE4DIP, APCDD1, GRIN2A, RAB7B, HACD4, HOXB8, COL5A2, SPTBN4, PLXNA4, POLR1D, C6orf132, WASHC2C, FGF18, DENND3, KDSR, PDZD2, TBC1D3D, AMIGO2, ZYG11B, ABCB4,
RELN, FOXP1, GLI3, GYG2, PUDP, PRR15, BRINP3, NAIP, SERPING1, ERAP2, PPL, DACH2, SCN7A, QSOX1, LDAF1, ZNF266, PRPF38B, SAMD12, PYGL, CDCA7, SCUBE3, FGF9, VSTM4, BTBD8, ARHGEF6,
ATRNL1, SH3BGRL2, RCAN2, LMCD1, RIPOR2, RERG, SCN5A, ADAMTS1, CTDSP2, STC2, PGM5, KLF12, FLRT3, GYPC, ADAMTS2, DGKI, COL4A6, FARP1, PLCB4, SPATA31G1, STAT4, TSPAN15, BMP5, ITGA1, CAMK2N1,
TNFRSF19, AMOTL1, SLC7A2, C4B, SEMA3D, ERLN, CCDC3, CXCL12, KAT6B, CD7, SEPHS1, TJP2, CHRNB3, C1QTNF7, LRRC2, ELFN2, LONP1, ZFPM2, CDH13, IGLL1, EPHX2, CLHC1, BANK1, TMOD2, C16orf89,
TRANK1, FNDC7, BMP4, GRAMD1C, ACOT1, VAT1L, DENND1B, RGS9BP, NUPR1, MOXD1, ADGRG6, F2RL2, SHANK2, SLC38A4, IRF8, MERTK, USP44, JPH2, FGL2, RAMP1, MCAM, EPB41, ACTG2, THNSL2, SUN1,
NBPF3, SPEG, PAX6, GOLGA8G, AGER, TARS3, KCNH1, SLC9A9, BCHE, WNT11, CTSZ, MEX3B, OPN3, GPR20, FOXF2, EDNRA, PTPRM, ALDH1B1, CFAP206, SHISA3, PDGFD, IL31RA, RBM23, SAMD5, TSPOAP1,
COL5A3, PLEKHH2, YBX3, RASIP1, NETO2, CD4, NKD2, SEMA3E, CARD16, ARHGAP42, LGALSL, LIFR, JAKMIP1, MAL2, ITGB3, MAP3K1, FOXE1, FAM167A, AMER1, IL6R, MGARP, PRDM6, DCAF4, EMILIN2, ADH1B,
ANGPT1, ALKAL1, PTPN21, TRERF1, SLC7A5, MN1, NDRG4, HPSE2, ROCK2, MCF2L, MYLIP, ARPIN-AP3S2, ARL17B, TACC2, DAAM2, ZNF518B, GNAZ, NBPF26, CDON, ACSS1, NTPCR, GJA3, CLDN11, SLC20A2, NEDD4L,
MINDY4, PRKCI, NTN4, C1R, RAB11FIP1, NGF, PTTG1IP, SIAE, GSTT1, FMO4, RANBP17, DDX3X, TEK, MAP3K21, C1RL, SPATS2L, OLFML2A, RORA, SCARA3, SEPTIN5, SLC1A4, CCNI, COL14A1, HECW1, ARHGDIB,
PARM1, MGAT5, SCN2B, THRB, CADM1, TRPC6, SCN9A, LRIG1, SYTL2, PDLIM3, CXCL10, ZNF334, SIPA1L2, MARVELD2, BEX4, ZNF704, ABCA1, LMOD1, CARMIL3, ATP8A2, RGPD4, SCN3A, CASTOR2, COL4A2, AHRR,
MAML3, GRIA4, GPR37, TGFBR1, DNM3, BOC, EREG, IL16, LYPD6, AP3M2, CCN5, DHX34, EGFLAM, CHRDL1, HTRA1, PTN, STS, THBS4, SCAMP5, CPZ, SLC7A14, LNX1, RTL6, GHR, SEPTIN6,
ZRSR2, IFIT1, KIF13A, SPATA18, LIMCH1, SFMBT2, SLC38A1, ARHGAP25, DSG2, SLCO2A1, HAAO, PDGFRA, CFAP251, FXYD1, COL3A1, FGF13, SMIM19, FABP2, COL15A1, ZNF532, MBOAT1, SLC6A6, XAF1, EEPD1, TOX,
PRKD1, PCBP3, PAWR, RNF150, PTPRU, SEMA5A, DES, ECHDC3, SYT2, SLITRK6, NBPF1, GBP2, NETO1, PIGU, IRAG1, KIAA1671, PTGS1, DMD, MIDEAS, RASSF3, RAC2, IGFBP5, JCAD, PMP22, MSRB3,
RPS4X, EIF2S3B, DEMA1, FASLG, MYOCD, CASP1, CDK5RAP2, CDHR3, FAM149A, OXTR, GNB5, EML1, CAVIN2, CLEC3B, CDKL1, PCDH7, MB21D2, GFRA1, AMPH, PDGFA, PCNX2, ZNF608, TBC1D3I, CFH, TCAF1,
MTHFD1L, CDK11A, TNXB, SRGAP2, BMF, EXOC1L, COLEC10, TCEA3, LPAR3, TMPRSS4, APOBEC3G, ALPK3, OLFM1, ADAMTS8, NTN1, NOXO1, GATA4, COL4A1, SMOX, MYLK, TTC39C, HSD17B6, C4A, ANO5, KCND3,
CRISPLD2, ALDH6A1, CCDC125, PHC1, DPT, CASP4, FBXO17, LPAR1, PTGER2, ZNF624, MVB12B, MATN2, PCDH11X, LIPC, PCDHGB7

Gene set: GSE226249 0 V 6 PIRFENIDONE HUMAN
Study: GSE226249
